Organism: Homo sapiens
Source: Harmonizome dataset LINCS L1000 CMAP Chemical Perturbation Consensus Signatures
Set type: small molecule perturbation
Association: gene-small molecule associations by differential expression of gene following small molecule perturbation
Measurement: gene expression by L1000 assay

Increased expression (3):
- TGFBR2 (transforming growth factor beta receptor 2)
- CCDC198 (coiled-coil domain containing 198)
- RAB11FIP3 (RAB11 family interacting protein 3)

Decreased expression (6):
POLR2I, ACP5, SDHAF1, TMEM147, BMP5, TFDP2

Gene set: BRD-K09623383
